Gene set: LJP006 MDAMB231 24H-QL-XII-47-3.33
Species: Homo sapiens
Database: Enrichr library LINCS L1000 Chem Pert
Set type: genes differentially expressed after treatment with a drug or compound
Resource: https://clue.io/

Up-regulated or higher (51):
BCL2A1 EGFR RBM34 CLGN TFPI2 G0S2 HLA-DQB1 DDIT3 MMP3 SQSTM1 R3HDM4 TREM1 SLC2A3 TIPARP ZFAND5 GALE IER5 FAM107A ADGRG2 SLC35F2 ATF5 GADD45A CCL18 CTSL GPRC5B
FNTA GADD45B PPOX PLPP2 PTP4A1 LGALS3 RIOK3 MSLN PEG3 PNMA1 CCL13 FTH1 PRAF2 CIRBP CHMP4A ATF3 ANXA1 POLD4 KYNU IRS2 IER3 FOXG1 UPP1 HMOX1 DNAJB2
ZFP36L1

Down-regulated or lower (60):
ABAT ACAT2 ADIRF ATP1B1 CCNA2 CD58 CDK14 CFI CHST15 CNN3 CPE CST6 CXCL1 DDIT4 ELP1 EMP1 EMP2 ENO1 ENPP2 ERBB2 FABP5 FAM3C FHL1 FST GALNT1
GINS2 HS3ST1 HSPB8 ICMT IGFBP3 IKZF1 ITGB5 KIF20A LTF MAN1A1 MANSC1 MAOB MCAM MCM3 MYCBP PCNA PDIA4 POLE2 PRSS23 PSPH PXDN RPA1 RRM1 RTN1 SDC2
SKP2 SORL1 SPTBN1 STMN1 TCF4 THBS1 TMEM109 TMEM47 TMPO TMT1A
